Gene set: BRD-K86574132_-666_HA1E_6.0_h_48.0_um
Species: Homo sapiens
Database: Harmonizome dataset LINCS L1000 CMAP Signatures of Differentially Expressed Genes for Small Molecules
Set type: small molecule perturbation
Association: gene-small molecule associations by differential expression of gene following small molecule perturbation
Measurement: gene expression by L1000 assay

Increased expression (52):
HMOX1, CA2, ATF4, DDIT4, TRIB3, BMP6, ASNS, VCAM1, 1060P11.3, MTHFD2, SLC6A8, HERPUD1, NQO1, FHL1, TXNRD1, SLC1A4, MYC, STC2, TSC22D3, ARHGEF2, AUTS2, HILPDA, PAN2, DUSP6, MARS1,
COXFA4L2, HSPA6, DDIT3, SLC38A2, SYNJ2, HK2, PMAIP1, PSAT1, SLC7A5, EZR, FTH1, SLC7A11, ADM, CARS1, SCG5, XBP1, NLRP2, HSPA1A, GALNT7, WARS1, CHAC1, PHGDH, PCK2, VEGFA, SLC38A1,
CBS, SARS1

Decreased expression (7):
- BEX3 (brain expressed X-linked 3)
- IDI1 (isopentenyl-diphosphate delta isomerase 1)
- OLFM4 (olfactomedin 4)
- CFI (complement factor I)
- S100A2 (S100 calcium binding protein A2)
- PALLD (palladin, cytoskeletal associated protein)
- DEFB1 (defensin beta 1)
